AC-98-QW77_1uM
Homo sapiens, Harmonizome dataset NIBR DRUG-seq U2OS MoA Box Gene Expression Profiles

Dose=1uM, CGC-11047 free base (Novartis, 6475492)

Link: https://pubchem.ncbi.nlm.nih.gov/compound/6475492
Set type: drug perturbation
Association: gene-drug perturbation associations by differential expression of gene following drug perturbation
Measurement: gene expression by RNA-seq

Increased expression (13):
MYL2, SRMS, MRPS21, HSPB1, TIMM8B, SPIDR, PEMT, CPA4, PPDPF, CHGB, EIF3G, LSR, SHISA5

Decreased expression (60):
- ZBTB5 (zinc finger and BTB domain containing 5)
- TPI1 (triosephosphate isomerase 1)
- PTK2 (protein tyrosine kinase 2)
- PGK1 (phosphoglycerate kinase 1)
- MAGED1 (MAGE family member D1)
- PDS5A (PDS5 cohesin associated factor A)
- REEP4 (receptor accessory protein 4)
- VEGFA (vascular endothelial growth factor A)
- RPL9 (ribosomal protein L9)
- COMMD7 (COMM domain containing 7)
- ORC5 (origin recognition complex subunit 5)
- OSER1 (oxidative stress responsive serine rich 1)
- P4HA2 (prolyl 4-hydroxylase subunit alpha 2)
- EXO5 (exonuclease 5)
- CAP1 (cyclase associated actin cytoskeleton regulatory protein 1)
- TMEM9B (TMEM9 domain family member B)
- TRMT5 (tRNA methyltransferase 5)
- ACOX1 (acyl-CoA oxidase 1)
- DHX9 (DExH-box helicase 9)
- MAGT1 (magnesium transporter 1)
- GTF2A2 (general transcription factor IIA subunit 2)
- TRAM1 (translocation associated membrane protein 1)
- RPS20 (ribosomal protein S20)
- DHCR24 (24-dehydrocholesterol reductase)
- PCLAF (PCNA clamp associated factor)
- SP8 (Sp8 transcription factor)
- LDHA (lactate dehydrogenase A)
- NPC2 (NPC intracellular cholesterol transporter 2)
- SRSF9 (serine and arginine rich splicing factor 9)
- GNAS (GNAS complex locus)
- HRNR (hornerin)
- ZNF622 (zinc finger protein 622)
- MN1 (MN1 proto-oncogene, transcriptional regulator)
- COQ5 (coenzyme Q5, methyltransferase)
- JPT1 (Jupiter microtubule associated homolog 1)
- SP100 (SP100 nuclear body protein)
- UQCRB (ubiquinol-cytochrome c reductase binding protein)
- SLC37A4 (solute carrier family 37 member 4)
- SLC25A3 (solute carrier family 25 member 3)
- ENC1 (ectodermal-neural cortex 1)
- JAGN1 (jagunal vesicle mediated transporter 1)
- MYEOV (myeloma overexpressed)
- METTL21A (methyltransferase 21A, HSPA lysine)
- RPS8 (ribosomal protein S8)
- PALLD (palladin, cytoskeletal associated protein)
- WASHC2A (WASH complex subunit 2A)
- PPP4R3A (protein phosphatase 4 regulatory subunit 3A)
- KATNAL1 (katanin catalytic subunit A1 like 1)
- TAF9 (TATA-box binding protein associated factor 9)
- STMN1 (stathmin 1)
- BEST1 (bestrophin 1)
- DDX10 (DEAD-box helicase 10)
- CEP76 (centrosomal protein 76)
- FGF23 (fibroblast growth factor 23)
- RABL2B (RAB, member of RAS oncogene family like 2B)
- THAP12 (THAP domain containing 12)
- SYAP1 (synapse associated protein 1)
- PPP1R14C (protein phosphatase 1 regulatory inhibitor subunit 14C)
- PPP1R2 (protein phosphatase 1 regulatory inhibitor subunit 2)
- HNRNPDL (heterogeneous nuclear ribonucleoprotein D like)
